Set: Genes Down-Regulated In Expression In Caudate Nucleus Of 12 Mon HdhQ150 HD Mice GSE32417
Species: Homo sapiens
Database: Enrichr library HDSigDB Human 2021
Study: GSE32417
Set type: gene signatures collected for Huntington's disease research
Resource: https://www.hdinhd.org/

Genes (39):
ABI3BP, CA12, CAMK1G, CHRNA4, CIART, CNR1, CNTN4, CNTN5, CNTNAP3, CNTNAP3B, CNTNAP3C, DDIT4L, DUSP14, DUSP18, EGR2, GABRA2, GPR52, GPR6, GPX6, HOMER1, HTR1B, INSIG1, KRT9, NETO2, OSBPL8,
PDE10A, PDP1, PENK, PHEX, PLK5, PPP4R4, RBP4, RGS11, RGS14, RYR1, S100A10, SCN4B, SLC4A11, TRANK1
